Gene set: Belumosudil_NCI-H661
Species: Homo sapiens
Database: Harmonizome dataset Tahoe Therapeutics Tahoe 100M Perturbation Atlas
Description: Belumosudil perturbation in NCI-H661 cell line (Tahoe Therapeutics)
Set type: drug perturbation
Association: gene-drug perturbation associations by differential expression of gene following drug perturbation
Measurement: gene expression by RNA-seq

Increased expression (100):
- HNRNPA2B1 (heterogeneous nuclear ribonucleoprotein A2/B1)
- HSP90AB1 (heat shock protein 90 alpha family class B member 1)
- HNRNPU (heterogeneous nuclear ribonucleoprotein U)
- ERBB4 (erb-b2 receptor tyrosine kinase 4)
- HSPD1 (heat shock protein family D (Hsp60) member 1)
- COL5A2 (collagen type V alpha 2 chain)
- PDE4D (phosphodiesterase 4D)
- HSP90AA1 (heat shock protein 90 alpha family class A member 1)
- IMMP2L (inner mitochondrial membrane peptidase subunit 2)
- METAP2 (methionyl aminopeptidase 2)
- DNAJC5 (DnaJ heat shock protein family (Hsp40) member C5)
- FNDC3B (fibronectin type III domain containing 3B)
- PARD3B (par-3 family cell polarity regulator beta)
- ACSL3 (acyl-CoA synthetase long chain family member 3)
- PGAP1 (post-GPI attachment to proteins inositol deacylase 1)
- SUPT5H (SPT5 homolog, DSIF elongation factor subunit)
- PABPC1 (poly(A) binding protein cytoplasmic 1)
- SRRM2 (serine/arginine repetitive matrix 2)
- NTM (neurotrimin)
- CORO1C (coronin 1C)
- U2SURP (U2 snRNP associated SURP domain containing)
- CSMD3 (CUB and Sushi multiple domains 3)
- GANAB (glucosidase II alpha subunit)
- SERBP1 (SERPINE1 mRNA binding protein 1)
- NAP1L1 (nucleosome assembly protein 1 like 1)
- KIF5B (kinesin family member 5B)
- SEMA3C (semaphorin 3C)
- APLP2 (amyloid beta precursor like protein 2)
- THBS1 (thrombospondin 1)
- PTK2 (protein tyrosine kinase 2)
- DDX6 (DEAD-box helicase 6)
- AHNAK (AHNAK nucleoprotein)
- MB21D2 (Mab-21 domain containing 2)
- GULP1 (GULP PTB domain containing engulfment adaptor 1)
- MYH9 (myosin heavy chain 9)
- KAT6A (lysine acetyltransferase 6A)
- HSPH1 (heat shock protein family H (Hsp110) member 1)
- RREB1 (ras responsive element binding protein 1)
- ENAH (ENAH actin regulator)
- USP12 (ubiquitin specific peptidase 12)
- GRM1 (glutamate metabotropic receptor 1)
- SOX5 (SRY-box transcription factor 5)
- ZNF462 (zinc finger protein 462)
- KPNB1 (karyopherin subunit beta 1)
- MED12L (mediator complex subunit 12L)
- MAP4K4 (mitogen-activated protein kinase kinase kinase kinase 4)
- RAPGEF2 (Rap guanine nucleotide exchange factor 2)
- EIF3H (eukaryotic translation initiation factor 3 subunit H)
- HEY1 (hes related family bHLH transcription factor with YRPW motif 1)
- SHROOM3 (shroom family member 3)
- PPP1R12A (protein phosphatase 1 regulatory subunit 12A)
- RERE (arginine-glutamic acid dipeptide repeats)
- RNF216 (ring finger protein 216)
- DNAH14 (dynein axonemal heavy chain 14)
- ANP32A (acidic nuclear phosphoprotein 32 family member A)
- ANKRD12 (ankyrin repeat domain 12)
- PM20D1 (peptidase M20 domain containing 1)
- AKAP13 (A-kinase anchoring protein 13)
- EPB41L2 (erythrocyte membrane protein band 4.1 like 2)
- TM9SF3 (transmembrane 9 superfamily member 3)
- CAMSAP2 (calmodulin regulated spectrin associated protein family member 2)
- CBX3 (chromobox 3)
- PPP1R15A (protein phosphatase 1 regulatory subunit 15A)
- KIF20B (kinesin family member 20B)
- CALR (calreticulin)
- SSB (small RNA binding exonuclease protection factor La)
- CANX (calnexin)
- HS3ST5 (heparan sulfate-glucosamine 3-sulfotransferase 5)
- MTCL1 (microtubule crosslinking factor 1)
- FAT1 (FAT atypical cadherin 1)
- FER (FER tyrosine kinase)
- ANKRD36 (ankyrin repeat domain 36)
- TFPI2 (tissue factor pathway inhibitor 2)
- MDFIC (MyoD family inhibitor domain containing)
- DDX46 (DEAD-box helicase 46)
- RAD23B (RAD23 nucleotide excision repair protein B)
- PRKCSH (PRKCSH beta subunit of glucosidase II)
- NCAM2 (neural cell adhesion molecule 2)
- CALCR (calcitonin receptor)
- LHFPL6 (LHFPL tetraspan subfamily member 6)
- INA (internexin neuronal intermediate filament protein alpha)
- LARP4 (La ribonucleoprotein 4)
- MTDH (metadherin)
- BTBD3 (BTB domain containing 3)
- PRP4K (pre-mRNA processing factor kinase PRP4K)
- ATP5F1A (ATP synthase F1 subunit alpha)
- DNAJC10 (DnaJ heat shock protein family (Hsp40) member C10)
- ERRFI1 (ERBB receptor feedback inhibitor 1)
- HNRNPC (heterogeneous nuclear ribonucleoprotein C)
- PTCD3 (pentatricopeptide repeat domain 3)
- PPP3CA (protein phosphatase 3 catalytic subunit alpha)
- GNAI3 (G protein subunit alpha i3)
- MBNL1 (muscleblind like splicing regulator 1)
- CRISPLD1 (cysteine rich secretory protein LCCL domain containing 1)
- BPTF (bromodomain PHD finger transcription factor)
- CTNNA3 (catenin alpha 3)
- CCT5 (chaperonin containing TCP1 subunit 5)
- ADGRV1 (adhesion G protein-coupled receptor V1)
- VPS26A (VPS26 retromer complex component A)
- EXOC1 (exocyst complex component 1)

Decreased expression (100):
- GAPDH (glyceraldehyde-3-phosphate dehydrogenase)
- H1-0 (H1.0 linker histone)
- POTEF (POTE ankyrin domain family member F)
- TMSB10 (thymosin beta 10)
- TSC22D2 (TSC22 domain family member 2)
- ADGRL2 (adhesion G protein-coupled receptor L2)
- RPS16 (ribosomal protein S16)
- SRP54 (signal recognition particle 54)
- HDAC9 (histone deacetylase 9)
- RPS6 (ribosomal protein S6)
- RPS2 (ribosomal protein S2)
- TMSB4X (thymosin beta 4 X-linked)
- SNX6 (sorting nexin 6)
- WSB1 (WD repeat and SOCS box containing 1)
- BMPR2 (bone morphogenetic protein receptor type 2)
- ZNF292 (zinc finger protein 292)
- PCDH9 (protocadherin 9)
- CLTC (clathrin heavy chain)
- TFRC (transferrin receptor)
- CENPF (centromere protein F)
- CDH6 (cadherin 6)
- COTL1 (coactosin like F-actin binding protein 1)
- ATP5F1B (ATP synthase F1 subunit beta)
- AKAP9 (A-kinase anchoring protein 9)
- H1-4 (H1.4 linker histone, cluster member)
- TOP2A (DNA topoisomerase II alpha)
- UBC (ubiquitin C)
- HSP90B1 (heat shock protein 90 beta family member 1)
- SRPK2 (SRSF protein kinase 2)
- TPX2 (TPX2 microtubule nucleation factor)
- RHEB (Ras homolog, mTORC1 binding)
- GPC3 (glypican 3)
- TAF1D (TATA-box binding protein associated factor, RNA polymerase I subunit D)
- NIPBL (NIPBL cohesin loading factor)
- CEP192 (centrosomal protein 192)
- LDHA (lactate dehydrogenase A)
- CAMKMT (calmodulin-lysine N-methyltransferase)
- CADM2 (cell adhesion molecule 2)
- IRF2BP2 (interferon regulatory factor 2 binding protein 2)
- TEX11 (testis expressed 11)
- RAB31 (RAB31, member RAS oncogene family)
- UBE2H (ubiquitin conjugating enzyme E2 H)
- NUCKS1 (nuclear casein kinase and cyclin dependent kinase substrate 1)
- SLC5A3 (solute carrier family 5 member 3)
- TARS1 (threonyl-tRNA synthetase 1)
- TUBA1B (tubulin alpha 1b)
- CEP350 (centrosomal protein 350)
- CUL4B (cullin 4B)
- FAM177A1 (family with sequence similarity 177 member A1)
- PDCD5 (programmed cell death 5)
- RLF (RLF zinc finger)
- ROBO1 (roundabout guidance receptor 1)
- RPL37 (ribosomal protein L37)
- ENO1 (enolase 1)
- LOC112694756 (uncharaterized LOC112694756)
- FXR1 (FMR1 autosomal homolog 1)
- GLG1 (golgi glycoprotein 1)
- NCOR1 (nuclear receptor corepressor 1)
- PRKD1 (protein kinase D1)
- SOX2 (SRY-box transcription factor 2)
- WNK1 (WNK lysine deficient protein kinase 1)
- FTL (ferritin light chain)
- TLK1 (tousled like kinase 1)
- SFTPA2 (surfactant protein A2)
- GARS1 (glycyl-tRNA synthetase 1)
- LAMC1 (laminin subunit gamma 1)
- PGK1 (phosphoglycerate kinase 1)
- HSPA5 (heat shock protein family A (Hsp70) member 5)
- GNAS (GNAS complex locus)
- CAMTA1 (calmodulin binding transcription activator 1)
- HIP1 (huntingtin interacting protein 1)
- FBXO17 (F-box protein 17)
- ARID1B (AT-rich interaction domain 1B)
- EIF4G2 (eukaryotic translation initiation factor 4 gamma 2)
- HP1BP3 (heterochromatin protein 1 binding protein 3)
- ASH1L (ASH1 like histone lysine methyltransferase)
- SMC3 (structural maintenance of chromosomes 3)
- PARP1 (poly(ADP-ribose) polymerase 1)
- CSE1L (chromosome segregation 1 like)
- CCNA2 (cyclin A2)
- VAPA (VAMP associated protein A)
- CAPNS1 (calpain small subunit 1)
- DYRK1A (dual specificity tyrosine phosphorylation regulated kinase 1A)
- NBEAL1 (neurobeachin like 1)
- SYNCRIP (synaptotagmin binding cytoplasmic RNA interacting protein)
- GOLT1B (golgi transport 1B)
- PFN1 (profilin 1)
- ITGAV (integrin subunit alpha V)
- VDAC1 (voltage dependent anion channel 1)
- SCD (stearoyl-CoA desaturase)
- DSTN (destrin, actin depolymerizing factor)
- SRP72 (signal recognition particle 72)
- NR2F1 (nuclear receptor subfamily 2 group F member 1)
- ZC3HAV1 (zinc finger CCCH-type containing, antiviral 1)
- RPS19 (ribosomal protein S19)
- ATP1B3 (ATPase Na+/K+ transporting subunit beta 3)
- RAB7A (RAB7A, member RAS oncogene family)
- ZDHHC20 (zDHHC palmitoyltransferase 20)
- ACTR3 (actin related protein 3)
- PAFAH1B1 (platelet activating factor acetylhydrolase 1b regulatory subunit 1)
